# NEK2 knockdown 96h HA1E

Organism: Homo sapiens
Source: Enrichr library L1000 Kinase and GPCR Perturbations
Set type: genes differentially expressed after knockdown, knockout, mutation or overexpression of the named gene
Resource: https://clue.io/

Up-regulated or higher (300):
ACR, ADAM20, ADARB1, ADD2, AKAP10, ALKBH4, ANAPC1, ANGEL1, APBA1, APOE, AQR, ARNT, ASCL3, ASH1L, ATG4B, ATP4B, ATXN3, AXIN1, BAZ2B, BBS10, BTBD18, BUB1, C10orf95, C13ORF41, C14orf93,
C2CD3, C2orf42, C6orf47, CASP9, CBLB, CBLN1, CCDC28B, CCDC30, CCDC33, CCDC57, CCDC82, CCL25, CDH20, CDK13, CDYL, CEBPA, CEP97, CFAP46, CHODL, CLN6, CLOCK, CNOT4, COX10, CPLX2, CRYBA4,
CSPP1, CUL3, CYLC1, CYP2U1, DAGLA, DCAF17, DCAF8, DEDD, DENND5B, DHX57, DMC1, DMPK, DNAH2, DNAH9, DNAI1, DNAI2, DOCK5, DPY19L1P1, DYRK1B, EIF4EBP2, EIF5B, EPM2A, EPS15L1, ERN2, ESRRA,
EXTL1, FAM110D, FARP2, FASTKD2, FBXO38, FBXW2, FGF12, FKBP6, FSTL4, FUT9, GABARAPL3, GABRA3, GABRR2, GIGYF2, GLI3, GMEB2, GP5, GPR31, GRIK3, GRM8, GUCY1A2, HCG4B, HDAC7, HDLBP, HIF3A,
HOOK2, HSD17B14, HYAL3, IFNA21, IFT27, IGFALS, IL12A, IL21, INO80D, IRF4, ISG20L2, IST1, KCNE2, KCNIP1, KCNK15, KCNMB2, KDM4A, KIF1C, KIR2DL1, KLF17P1, KPLCE, KPNA6, KRT35, KRTAP5-9, LAT2,
LDLRAD4, LIMK1, LIN37, LOC100131825, LOC100507284, LOC257152, LOC730227, LRAT, LRRC36, LUC7L2, LZTS1, MAGIX, MAMLD1, MAP1A, MAP2K5, MAPK4, MAPRE2, MAST2, MAU2, MBD1, MBL1P, MCC, MCF2, MED20, METTL2B,
METTL8, MFAP3L, MGC2889, MKRN7P, MLXIP, MPIG6B, MRPS12, MTF1, MTOR, MTSS2, MTX2, MUC1, MUC6, MYB, NDUFAF5, NDUFAF7, NELFA, NFS1, NOS1, NPY4R, NRF1, NRXN1, NSD3, NSUN7, NUDCD3,
OR10J1, OR1G1, OR3A2, OR3A3, ORC5, OTUD7B, P2RX2, PAK1, PAK4, PANK3, PART1, PCYT1B, PDE4DIP, PDE6A, PDE7B, PDIA2, PDZD7, PHLDB1, PIAS2, PIK3R4, PLEKHG6, PLEKHH3, PRAMEF12, PREX2, PRKAA2,
PSMD5, PTPRS, PURG, QPCTL, RAB28, RASAL2, RAVER2, REL, RERE, RIF1, RINT1, RMND5B, RNF8, ROM1, RORB, RPL6, RPL9, RPS10, RPS13, RPS15, RPS16, RPS20, RPS24, RPS27, RPS27A,
RPS28, RRBP1, RRS1, SAP130, SCN10A, SCRN3, SEMA7A, SEZ6L, SIGLEC8, SLC12A3, SLC2A4, SLC38A7, SLC9A3, SLC9A7, SMG7, SNAPC3, SNED1, SNRNP200, SOX15, SPTBN4, SQOR, SRGAP3, SSTR1, ST8SIA5, STAM2,
STAMBPL1, STX6, TACR1, TAF9B, TAOK2, TAS2R14, TBC1D1, TBC1D22B, TBX4, TDRKH, TET3, TEX261, TIMM10B, TLL2, TMEM209, TMLHE, TNPO3, TP53BP1, TRAF2, TRGV5, TRIM3, TRIM62, TRMT44, TRPA1, TSGA10,
TTLL4, UBE2K, URB1, USP2, USP29, USP49, USP53, VNN3P, VPS54, WAPL, WDCP, WDR77, WNT10B, YIF1B, ZBTB6, ZCCHC4, ZKSCAN5, ZNF197, ZNF227, ZNF286A, ZNF3, ZNF550, ZNF556, ZNF701, ZNF79

Down-regulated or lower (300):
TIAL1, CSNK1A1, PPIAL4A, PKNOX1, MAN1B1, IFNA6, GNAO1, SPAG7, SSX3, PBOV1, LYZL6, ADAM3A, ADRB1, COPE, SBF1, FAM20B, KCNC4, XRCC6, HFE, JMJD7, HNF1A, WASHC3, ACTR5, SCNN1G, TFIP11,
NUBP1, NRXN2, MOGAT2, TSC2, SPN, KCNK13, LY6G6E, ITGB3BP, H4C2, RAD51B, THPO, HTR1E, SH2D3A, MRPS18A, CCDC144A, OR2H1, MAG, DGKQ, RNF208, NOL12, NLRP1, FOXL1, ARPP19, IFT25, DRG2,
OGFOD2, JPT2, GUK1, MTNR1A, SCNM1, ZNF74, RHO, C1orf35, STUB1, NTSR1, LOC284244, GPR15, RCN2, RGS14, OSM, CHRD, ALG12, POU3F4, ANKS1B, LSM5, VENTXP1, CD101, COPS2, MCM3, RGR,
TIMELESS, OR5I1, LRRC40, MLST8, NTN3, CCNP, PGP, IZUMO4, CAPN11, RREB1, ATP1A3, ZC3H3, FAM76A, FGF23, HAAO, VPS4A, NAGLU, YJU2, ARR3, CYP2A7P1, MCMBP, LRRC14, LILRA3, HAP1, LHX1,
ATP2B3, KLRD1, UCN, CD44, GATA2, RBM34, RNF185, HACL2, HEMK1, GRIK5, EFR3B, TAAR5, ARRB1, ARHGDIG, NUBP2, SLC25A22, ANKMY2, SMIM2, KAT8, ZNF639, MAS1, CABP2, CTC1, CHRNA2, RAB40C,
ENY2, P2RX3, CLDN9, RFC4, LOC100506571, TRMT1, RNF13, LOC100131510, ICAM5, ELK4, PHAF1, MATN4, CDK1, WNT3, MAPK11, PTCH2, ERCC4, MMP17, RFPL2, FLT3LG, GPR52, CZIB, TUB, GAPDH, FGF6,
OPLAH, DLGAP2, BCO1, FRS3, CCAR2, RAP2B, PEX16, TMCO1, USP33, COQ6, WSCD2, F2RL3, TRHR, AVPR1B, ABCA2, KIF25, RFPL3, KSR1, ADGRF1, PTTG3P, SLC30A5, DNAJA2, DLEU2, KLK3, TNP1,
SLC18A3, LOC646934, NCAPH2, DPH5, ARHGEF16, PLCB2, PTGER1, LHX5, FTCD, ERP44, ACKR5, MTHFR, DNMT1, CCT8L2, NR6A1, JUN, SLC5A7, STEEP1, SYT5, TAF1C, CNDP2, MRPL9, GPATCH4, CROCC, WNT8B,
SYN3, KIF22, YWHAH-AS1, KRT19P2, GAD2, PRDM16, AMBN, KRT75, HTR4, TULP1, BTF3, PRDM9, ADAMTS13, SUGP1, KRT85, ASMT, CA5BP1, GLP1R, FAAH, PLAC4, SNX29, USP22, LBX1, LOC100130741, MSX2,
AKAP5, VPS16, TSSC4, UTP6, RBBP9, GRAP2, SLC66A1, CYP1A2, PGRMC1, MATR3, SLC6A11, HOXA6, GSDMD, YJU2B, KLHL22, VPS28, HTR5A, TAF6L, HRH2, CLDND1, LMX1B, KLF8, FSTL1, GJA1, SSTR5,
H2AC15, HCN2, ATG12, SGF29, ACSM5, PRR34, TOE1, RNF40, RSPH6A, FANCA, C5AR2, REG1CP, CUL9, ADGRL1, KLK15, ZNF688, TNFRSF21, SLC4A1AP, TBX6, TBXA2R, FUBP1, SCNN1D, TXNRD2, ZAP70, NCR1,
SGK2, LMF2, ZNF174, ACTL7B, ZNF280A, LPAL2, GNB1L, RPL10, WDR55, COQ7, TUBGCP2, ADAM18, LOC100130331, MASP1, PKD2L1, OR12D2, OAZ3, LILRA1, ZNF276, SSX5, SUMO4, DR1, PPFIA2, KCNJ9, XIST
